Gene set: BRD-K14711204_4-(4-hydroxy-2,6-dimethylheptan-4-yl)-N,N-diphenyl-1H-1,2,3-triazole-1-carboxamide_A375_24.0_h_10.0_um
Species: Homo sapiens
Database: Harmonizome dataset LINCS L1000 CMAP Signatures of Differentially Expressed Genes for Small Molecules
Set type: small molecule perturbation
Association: gene-small molecule associations by differential expression of gene following small molecule perturbation
Measurement: gene expression by L1000 assay

Increased expression (81):
- PLVAP (plasmalemma vesicle associated protein)
- RNASE1 (ribonuclease A family member 1, pancreatic)
- SLC6A14 (solute carrier family 6 member 14)
- S100A8 (S100 calcium binding protein A8)
- DIO1 (iodothyronine deiodinase 1)
- SUSD4 (sushi domain containing 4)
- MKNK1 (MAPK interacting serine/threonine kinase 1)
- H2BC8 (H2B clustered histone 8)
- TRIB1 (tribbles pseudokinase 1)
- TCF7L1 (transcription factor 7 like 1)
- CHST1 (carbohydrate sulfotransferase 1)
- HOMER3 (homer scaffold protein 3)
- NUPR1 (nuclear protein 1, transcriptional regulator)
- SDC1 (syndecan 1)
- IL1B (interleukin 1 beta)
- RAB25 (RAB25, member RAS oncogene family)
- ZHX2 (zinc fingers and homeoboxes 2)
- CIAO3 (cytosolic iron-sulfur assembly component 3)
- DCHS1 (dachsous cadherin-related 1)
- SERPINA5 (serpin family A member 5)
- PAWR (pro-apoptotic WT1 regulator)
- HLA-G (major histocompatibility complex, class I, G)
- GYPC (glycophorin C (Gerbich blood group))
- ADM (adrenomedullin)
- CACNA2D2 (calcium voltage-gated channel auxiliary subunit alpha2delta 2)
- SFRP1 (secreted frizzled related protein 1)
- FBN2 (fibrillin 2)
- SERPINA1 (serpin family A member 1)
- TLE4 (TLE family member 4, transcriptional corepressor)
- RCBTB2 (RCC1 and BTB domain containing protein 2)
- IRF6 (interferon regulatory factor 6)
- TSPAN7 (tetraspanin 7)
- CDH1 (cadherin 1)
- KRT19 (keratin 19)
- CD74 (CD74 molecule)
- NCAM1 (neural cell adhesion molecule 1)
- KIT (KIT proto-oncogene, receptor tyrosine kinase)
- GNLY (granulysin)
- EPHX1 (epoxide hydrolase 1)
- MMP12 (matrix metallopeptidase 12)
- GPR87 (G protein-coupled receptor 87)
- PITPNC1 (phosphatidylinositol transfer protein cytoplasmic 1)
- VEGFA (vascular endothelial growth factor A)
- TNNT1 (troponin T1, slow skeletal type)
- RNF125 (ring finger protein 125)
- F11R (F11 receptor)
- CRABP2 (cellular retinoic acid binding protein 2)
- SLC24A3 (solute carrier family 24 member 3)
- ARG2 (arginase 2)
- SULF1 (sulfatase 1)
- LTB (lymphotoxin beta)
- GABBR2 (gamma-aminobutyric acid type B receptor subunit 2)
- SCUBE2 (signal peptide, CUB domain and EGF like domain containing 2)
- TXNIP (thioredoxin interacting protein)
- ALB (albumin)
- CPE (carboxypeptidase E)
- MYBL1 (MYB proto-oncogene like 1)
- GPNMB (glycoprotein nmb)
- IGFBP5 (insulin like growth factor binding protein 5)
- PTK2B (protein tyrosine kinase 2 beta)
- MGP (matrix Gla protein)
- FST (follistatin)
- GLUL (glutamate-ammonia ligase)
- ATP2A3 (ATPase sarcoplasmic/endoplasmic reticulum Ca2+ transporting 3)
- IGL (immunoglobulin lambda locus)
- CA2 (carbonic anhydrase 2)
- MAOA (monoamine oxidase A)
- KRT23 (keratin 23)
- CORO1A (coronin 1A)
- CPQ (carboxypeptidase Q)
- DEPP1 (DEPP autophagy regulator 1)
- NPIPB3 (nuclear pore complex interacting protein family member B3)
- HLA-B (major histocompatibility complex, class I, B)
- FABP6 (fatty acid binding protein 6)
- CD9 (CD9 molecule)
- GABRP (gamma-aminobutyric acid type A receptor subunit pi)
- IGFBP2 (insulin like growth factor binding protein 2)
- PEG3 (paternally expressed 3)
- 1060P11.3
- RAB15 (RAB15, member RAS oncogene family)
- RGCC (regulator of cell cycle)

Decreased expression (155):
PLK2 ATP6V0B HSDL2 SLC26A2 RBM12 SEH1L TFRC LIMS1 EBNA1BP2 TSNAX KRT10 IDH3A PBK SNAPC1 RFK AP1S2 DKK1 TSPAN13 ERBB3 PLA2G2A ECPAS ARPP19 NACC2 ARMCX6 TOP2A
LY75 PPA1 DLC1 SOX9 UBQLN2 TGM2 STOM UGCG DPYSL2 ANXA3 EIF5A NOAZFP TSPAN3 MPZL1 GSPT2 ZBTB18 YWHAE CLINT1 AKAP7 CRK ITGB5 ACTN1 CHSY1 BASP1 AMD1
KIF2C MRPS30 PAICS BEX3 EIF1AX IL18 PTGDS SOAT1 CAPZA2 MLF1 NFIB EPB41L2 PRPF4 CHPT1 PTP4A1 ADI1 HMGCS1 HCCS RAB14 MARCKS ZBTB35 TFAM SACS GOLPH3 TNFRSF10B
NUP98 EDNRB ATP6V0E1 TCEAL9 SLCO1B3 SEC22B TNC HEXIM1 HNRNPH2 PDZD8 CETN3 MET DLD TFPI PCNA USP1 GBP1 TXN AHR CDC42 CRYZ MTHFD2 ARMCX3 LPAR1 LAMB1
LIMCH1 CNDP2 SERBP1 FASTKD5 RPP25 RPS11 HIGD1A MAP7 ACOT9 CXCL14 KRT14 RABGAP1 ETV1 RRP1B KYNU ATF1 CLIC4 IMPA1 SLC39A8 DUSP10 HSPA1A TM4SF1 RCN1 PHF20 RELN
TSPAN8 GGH RPS27L SMS RPL27A LACTB2 QDPR CDK4 GMDS NUP62 MORC4 GRSF1 MGLL RAB40B LAMP2 SLK ELP1 RETREG1 PRDX1 CHMP5 NNMT TBC1D9 PSMG1 ALCAM G3BP2
ETNK1 PAIP1 PRPS2 ITPRID2 TFAP2B
